Set: DTP3_Hs 766T
Species: Homo sapiens
Database: Harmonizome dataset Tahoe Therapeutics Tahoe 100M Perturbation Atlas
Description: DTP3 perturbation in Hs 766T cell line (Tahoe Therapeutics)
Set type: drug perturbation
Association: gene-drug perturbation associations by differential expression of gene following drug perturbation
Measurement: gene expression by RNA-seq

Increased expression (100):
PLEC MYH9 CEMIP MACF1 SMAD3 MSN PALM2AKAP2 BLCAP PDE4D PODXL MTSS1 PDLIM5 ST3GAL6 BCAR3 ITGA3 NAV2 PRELID2 NCOR2 DOCK5 LAMA5 HIVEP2 AHNAK MPRIP EFNA5 MAP4K4
TNIP1 RAI14 CD59 NRIP1 BCL2L1 TIMP3 NFAT5 RIN2 SLCO4A1 FLNB AOPEP MYOF TGM2 SOX13 ASAP2 CEP250 FLNA DOCK4 MEGF6 CAPRIN2 SMYD3 AMOTL1 DST HSD17B2 RAD51B
SH3PXD2A CMIP SLC5A3 FOXP1 OSMR GRB10 ARGLU1 EXT1 JAG1 AKAP13 ASPH NIBAN2 SRRM2 CPNE1 UTRN EXOC4 NUMA1 PRSS23 ATXN1 NONO RERE LAMC2 TRIO RABGAP1L RPL3
DIDO1 ANXA11 TINAGL1 SEPTIN9 KCNMA1 CNTNAP3 FOXO1 CLIC4 TNS3 EGFR LMO7 LUZP1 ARHGAP23 SLC6A6 IL1RAPL1 IMMP2L ACTN1 ZMIZ1 APP GPRC5A THSD4 SLC45A4 HMGA2 EPB41L1 MECOM

Decreased expression (100):
GAPDH, PTMA, S100A10, TMSB10, HSPA5, HSP90B1, RPS21, GNAS, EMP1, GOLGA4, ERO1A, ANXA1, TPT1, NDRG1, H1-0, SQLE, ARL6IP1, SCD, ANXA2, ENO1, NAMPT, RPS8, MEF2A, LMNA, RPLP2,
PPDPF, S100A6, WASF2, RPS13, RPLP1, RPL8, LDHA, CAV1, CANX, RPS6, NUCKS1, PGK1, STC1, SH3BGRL3, S100A9, LMAN1, S100A2, YWHAB, IGF2, IRF2BP2, RPL12, MARCKS, VDAC1, MORF4L2, DSTN,
RPS24, KRT17, IFITM3, FTL, MT1X, RPL34, ATP1B1, RPS25, FSCN1, COPB1, CD55, RPLP0, PDIA3, SEC31A, PKM, ERC2, RPS19, SRP54, DPM1, ARID4B, RICTOR, S100A11, GARS1, LGALS1, KDM3A,
RPL32, ANLN, SPAG9, CALU, TAF1D, RPL11, MINDY2, RAB1A, EZR, RPL27A, STAU1, KDM5B, UFM1, CD44, MXI1, IER3, ALDH3A1, RAB2A, EIF2S2, KHDRBS1, TM4SF1, TAGLN2, RLF, RPL35A, RIOK3
